Gene set: CPC006 SKM1 6H-px12-30.0
Species: Homo sapiens
Database: Enrichr library LINCS L1000 Chem Pert
Set type: genes differentially expressed after treatment with a drug or compound
Resource: https://clue.io/

Up-regulated or higher (152):
JPT2, IPO9, PTK2B, P2RY2, AQP1, DTL, GRK6, AASS, PRR14, CLDN7, SMC1A, PPFIBP2, ATXN10, CAPRIN1, HACD3, PTN, UBR7, KCNJ1, COIL, CLU, COL4A3, CEP104, FBXO7, CEP72, BMP3,
ANKRA2, PTPN21, H2BC8, PLPBP, APOOL, L1CAM, CDK2AP1, LETM1, RAD50, DDX28, TJP1, APOE, TP53, DYSF, DR1, AAGAB, THY1, COPZ2, OR2B2, KIRREL1, CDHR1, NRF1, TRIB3, HTR5A, COX7A2,
ODAD2, DLEC1, ABCC5, OGG1, BAZ2A, AGO2, ARID5B, NTRK2, WASHC4, COMMD8, ATF1, DKFZP434A062, ID4, KIR2DS2, GYS1, NEMP1, SPICE1, KXD1, FBXO9, ATXN2L, PDE4DIP, HNRNPH3, CLIP1, KRT5, GUF1,
UBE2C, ATF4, FTSJ1, APOBEC3G, NR0B1, KIF18B, FSD1, CCR9, ELF5, CCND2, KDM4A, CEP68, CES2, CLN8, CFH, AKAP13, PPIE, BCKDK, ADH5, TJAP1, SLC19A4P, CDH3, ABCB6, ENSA, TNK2,
ATP6V0A1, AURKA, NOS3, PTPRO, DDX4, SIGLEC8, PKP3, PMAIP1, UCP3, HSPG2, AP2S1, TPP1, RFC2, CA3, ATRAID, MIA2, CDC42EP4, FZD3, ERLIN1, TBC1D1, IFT122, PDGFRA, DPM2, CHAC1, CDC20,
PRPF18, ALOX5AP, HRC, TALDO1, ID3, DDX31, DBI, TANC2, BCL7C, CEP97, ACAA2, HYAL4, NR0B2, ADCYAP1, PPIA, DNAH6, KLHL20, ETV2, LSM14A, MARS1, GLS, MPZL1, TAF1A, OPRPN, KCNMA1,
HOMER2, BCL10

Down-regulated or lower (93):
- COASY (Coenzyme A synthase)
- CHAT (choline O-acetyltransferase)
- HAND2 (heart and neural crest derivatives expressed 2)
- SMNDC1 (survival motor neuron domain containing 1)
- CORIN (corin, serine peptidase)
- GNA11 (G protein subunit alpha 11)
- GALR3 (galanin receptor 3)
- DNAJC15 (DnaJ heat shock protein family (Hsp40) member C15)
- TIMM9 (translocase of inner mitochondrial membrane 9)
- ARF1 (ARF GTPase 1)
- CLTB (clathrin light chain B)
- QTGAL (queuosine-tRNA galactosyltransferase)
- F2R (coagulation factor II thrombin receptor)
- WIPI1 (WD repeat domain, phosphoinositide interacting 1)
- BLNK (B cell linker)
- EFCAB14 (EF-hand calcium binding domain 14)
- ACRV1 (acrosomal vesicle protein 1)
- CAMLG (calcium modulating ligand)
- GART (phosphoribosylglycinamide formyltransferase, phosphoribosylglycinamide synthetase, phosphoribosylaminoimidazole synthetase)
- DICER1 (dicer 1, ribonuclease III)
- BCL6 (BCL6 transcription repressor)
- PRKACA (protein kinase cAMP-activated catalytic subunit alpha)
- ARHGAP25 (Rho GTPase activating protein 25)
- CADM1 (cell adhesion molecule 1)
- GAR1 (GAR1 ribonucleoprotein)
- CAPRIN2 (caprin family member 2)
- BIRC2 (baculoviral IAP repeat containing 2)
- LPGAT1 (lysophosphatidylglycerol acyltransferase 1)
- ACKR4 (atypical chemokine receptor 4)
- FPGT (fucose-1-phosphate guanylyltransferase)
- DPP6 (dipeptidyl peptidase like 6)
- TENT4A (terminal nucleotidyltransferase 4A)
- EPHA3 (EPH receptor A3)
- COL1A1 (collagen type I alpha 1 chain)
- SMARCC1 (SWI/SNF related BAF chromatin remodeling complex subunit C1)
- RUVBL1 (RuvB like AAA ATPase 1)
- CDC42BPA (CDC42 binding protein kinase alpha)
- CD7 (CD7 molecule)
- BPESC1 (blepharophimosis, epicanthus inversus and ptosis candidate 1)
- CREBBP (CREB binding lysine acetyltransferase)
- ZNF862 (zinc finger protein 862)
- CDADC1 (cytidine and dCMP deaminase domain containing 1)
- GATA3 (GATA binding protein 3)
- BACE2 (beta-secretase 2)
- ABCD1 (ATP binding cassette subfamily D member 1)
- AKR1C1 (aldo-keto reductase family 1 member C1)
- ABCC3 (ATP binding cassette subfamily C member 3)
- HCG4B (HLA complex group 4B)
- ABHD2 (abhydrolase domain containing 2, acylglycerol lipase)
- BLOC1S1 (biogenesis of lysosomal organelles complex 1 subunit 1)
- CAPRIN1 (cell cycle associated protein 1)
- AOAH (acyloxyacyl hydrolase)
- NRAS (NRAS proto-oncogene, GTPase)
- HGFAC (HGF activator)
- FGA (fibrinogen alpha chain)
- BCAT2 (branched chain amino acid transaminase 2)
- CSNK2A1 (casein kinase 2 alpha 1)
- DDX18 (DEAD-box helicase 18)
- MICALL1 (MICAL like 1)
- NALF2 (NALCN channel auxiliary factor 2)
- ZNF821 (zinc finger protein 821)
- CEP135 (centrosomal protein 135)
- APOBEC3F (apolipoprotein B mRNA editing enzyme catalytic subunit 3F)
- RPAIN (RPA interacting protein)
- ALDH3B1 (aldehyde dehydrogenase 3 family member B1)
- GGA1 (golgi associated, gamma adaptin ear containing, ARF binding protein 1)
- CNTNAP1 (contactin associated protein 1)
- GNRHR (gonadotropin releasing hormone receptor)
- GREM2 (gremlin 2, DAN family BMP antagonist)
- ICMT (isoprenylcysteine carboxyl methyltransferase)
- AGL (amylo-alpha-1,6-glucosidase and 4-alpha-glucanotransferase)
- OPLAH (5-oxoprolinase, ATP-hydrolysing)
- ETFB (electron transfer flavoprotein subunit beta)
- FBXO9 (F-box protein 9)
- PRKACB (protein kinase cAMP-activated catalytic subunit beta)
- FN1 (fibronectin 1)
- GARS1 (glycyl-tRNA synthetase 1)
- HSPA1A (heat shock protein family A (Hsp70) member 1A)
- PSMB10 (proteasome 20S subunit beta 10)
- NPAS2 (neuronal PAS domain protein 2)
- APBA1 (amyloid beta precursor protein binding family A member 1)
- ATF7IP (activating transcription factor 7 interacting protein)
- DHX29 (DExH-box helicase 29)
- FLAD1 (flavin adenine dinucleotide synthetase 1)
- ANK3 (ankyrin 3)
- CDK10 (cyclin dependent kinase 10)
- COBLL1 (cordon-bleu WH2 repeat protein like 1)
- ATP7A (ATPase copper transporting alpha)
- EPB41L1 (erythrocyte membrane protein band 4.1 like 1)
- CCNF (cyclin F)
- TAF6 (TATA-box binding protein associated factor 6)
- FLNB (filamin B)
- PSMA7 (proteasome 20S subunit alpha 7)
